# CPC015 MCF7 6H-amlodipine besylate-10.0

Organism: Homo sapiens
Source: Enrichr library LINCS L1000 Chem Pert
Set type: genes differentially expressed after treatment with a drug or compound
Resource: https://clue.io/

Up-regulated or higher (14):
CAPN10, CDH3, CLOCK, EI24, HNRNPA3, IL17RC, MAP2K2, MT1G, NCR3, NPRL3, PATJ, PVR, TMEM230, ZNF83

Down-regulated or lower (4):
ANKRA2, AOAH, NIPSNAP2, MELK
